Organism: Homo sapiens
Source: Harmonizome dataset CMAP Signatures of Differentially Expressed Genes for Small Molecules
Set type: small molecule perturbation
Association: gene-small molecule associations by differential expression of gene following small molecule perturbation
Measurement: gene expression by microarray

Increased expression (99):
- ADCY7 (adenylate cyclase 7)
- AGPAT3 (1-acylglycerol-3-phosphate O-acyltransferase 3)
- AKT2 (AKT serine/threonine kinase 2)
- ALPK1 (alpha kinase 1)
- APBB2 (amyloid beta precursor protein binding family B member 2)
- ASPH (aspartate beta-hydroxylase)
- BCAS1 (brain enriched myelin associated protein 1)
- CD80 (CD80 molecule)
- CD82 (CD82 molecule)
- CDC42BPA (CDC42 binding protein kinase alpha)
- CEP104 (centrosomal protein 104)
- CLEC3B (C-type lectin domain family 3 member B)
- COL5A2 (collagen type V alpha 2 chain)
- CYSLTR2 (cysteinyl leukotriene receptor 2)
- DAPK3 (death associated protein kinase 3)
- DLC1 (DLC1 Rho GTPase activating protein)
- DNAJA4 (DnaJ heat shock protein family (Hsp40) member A4)
- DNAJB5 (DnaJ heat shock protein family (Hsp40) member B5)
- DOHH (deoxyhypusine hydroxylase)
- ENGASE (endo-beta-N-acetylglucosaminidase)
- ENPP4 (ectonucleotide pyrophosphatase/phosphodiesterase 4)
- EPHX2 (epoxide hydrolase 2)
- ERC1 (ELKS/RAB6-interacting/CAST family member 1)
- ERN2 (endoplasmic reticulum to nucleus signaling 2)
- EXTL3 (exostosin like glycosyltransferase 3)
- F3 (coagulation factor III, tissue factor)
- FBLN1 (fibulin 1)
- FBXO2 (F-box protein 2)
- FBXO9 (F-box protein 9)
- GNG13 (G protein subunit gamma 13)
- GPC1 (glypican 1)
- GPR21 (G protein-coupled receptor 21)
- GUSBP3 (GUSB pseudogene 3)
- HBEGF (heparin binding EGF like growth factor)
- HDAC7 (histone deacetylase 7)
- HFE (homeostatic iron regulator)
- HMGN5 (high mobility group nucleosome binding domain 5)
- HOMER3 (homer scaffold protein 3)
- HOXC10 (homeobox C10)
- IPPK (inositol-pentakisphosphate 2-kinase)
- ITPR1 (inositol 1,4,5-trisphosphate receptor type 1)
- KLF9 (KLF transcription factor 9)
- LAMB1 (laminin subunit beta 1)
- LINC00115 (long independently transcribed non-coding RNA 115)
- LOC729164
- LRRC14 (leucine rich repeat containing 14)
- MAPK8 (mitogen-activated protein kinase 8)
- MAPRE2 (microtubule associated protein RP/EB family member 2)
- MLLT10 (MLLT10 histone lysine methyltransferase DOT1L cofactor)
- MST1L (macrophage stimulating 1 like (pseudogene))
- MUL1 (mitochondrial E3 ubiquitin protein ligase 1)
- NF2 (NF2, moesin-ezrin-radixin like (MERLIN) tumor suppressor)
- NNAT (neuronatin)
- NUMA1 (nuclear mitotic apparatus protein 1)
- OGA (O-GlcNAcase)
- PGAP1 (post-GPI attachment to proteins inositol deacylase 1)
- PHF20L1 (PHD finger protein 20 like 1)
- PIDD1 (p53-induced death domain protein 1)
- PKNOX1 (PBX/knotted 1 homeobox 1)
- PKNOX2 (PBX/knotted 1 homeobox 2)
- PLCB3 (phospholipase C beta 3)
- PLK3 (polo like kinase 3)
- PPP2R5B (protein phosphatase 2 regulatory subunit B'beta)
- PPP4R3A (protein phosphatase 4 regulatory subunit 3A)
- PRDX2 (peroxiredoxin 2)
- PRODH (proline dehydrogenase 1)
- PRSS53 (serine protease 53)
- PTCRA (pre T cell antigen receptor alpha)
- PTPN14 (protein tyrosine phosphatase non-receptor type 14)
- RAB2A (RAB2A, member RAS oncogene family)
- RAB6A (RAB6A, member RAS oncogene family)
- RALGPS2 (Ral GEF with PH domain and SH3 binding motif 2)
- RBPMS (RNA binding protein, mRNA processing factor)
- REC8 (REC8 meiotic cohesin complex component)
- RHBG (Rh family B glycoprotein)
- RNASE2 (ribonuclease A family member 2)
- RPS28 (ribosomal protein S28)
- RTEL1 (regulator of telomere elongation helicase 1)
- SCD5 (stearoyl-CoA desaturase 5)
- SCG2 (secretogranin II)
- SDC2 (syndecan 2)
- SETD1A (SET domain containing 1A, histone lysine methyltransferase)
- SIK3 (SIK family kinase 3)
- SLC7A7 (solute carrier family 7 member 7)
- SPART (spartin)
- SPDEF (SAM pointed domain containing ETS transcription factor)
- SPHK2 (sphingosine kinase 2)
- ST3GAL5 (ST3 beta-galactoside alpha-2,3-sialyltransferase 5)
- TCF3 (transcription factor 3)
- TCHH (trichohyalin)
- TGM2 (transglutaminase 2)
- TLE1 (TLE family member 1, transcriptional corepressor)
- TMC7 (transmembrane channel like 7)
- TPMT (thiopurine S-methyltransferase)
- TRD (T cell receptor delta locus)
- TTC38 (tetratricopeptide repeat domain 38)
- YIPF4 (Yip1 domain family member 4)
- ZBTB33 (zinc finger and BTB domain containing 33)
- ZNF573 (zinc finger protein 573)

Decreased expression (97):
ALOX12P2, APBB3, ARRB1, ASPHD1, BRD9, C1orf159, CAMK1, CAPG, CCDC92, CENPQ, CEP170B, CEP85, CFD, CHKB, CHML, CLCN6, CORO2A, DGKD, DOC2A, DUSP2, DYNC2H1, EFL1, EGLN3, EPHA2, EPPK1,
ERCC4, FBXO31, GAMT, GARRE1, GCHFR, GID4, GNG4, GNG7, GPATCH2L, GRTP1, H2AC13, H2AC17, HP1BP3, HSPA1L, HSPA2, HYAL2, IL15RA, IRF1, ITGA5, KCNN4, KLHL25, KLHL26, LIG4, LIN7A, LRIG2,
LRP2, MBOAT2, MCOLN3, MEIS1, MID1IP1, MINDY3, NDE1, OSMR, PALS2, PC, PEX26, PLA2G10, PLEKHA6, PMCH, PRELID3A, PRR14L, RAB11FIP5, RHBDF2, RIPK1, RNF121, SERPINA5, SH2D4A, SH3BGR, SIX1, SLC16A2,
SLC22A14, SLC2A6, SLC38A10, SMPD2, STARD3, STARD5, TDRD1, TOE1, TRAIP, TTC33, VEGFB, VEGFC, WDR4, YBX2, ZBED1, ZBTB48, ZDHHC13, ZNF16, ZNF211, ZNF350, ZNF423, ZNF510

Set: sulfaguanidine-1495
